Gene list: BRD-A09749088_ST023431_PC3_24.0_h_10.0_um
Species: Homo sapiens
Database: Harmonizome dataset LINCS L1000 CMAP Signatures of Differentially Expressed Genes for Small Molecules
Set type: small molecule perturbation
Association: gene-small molecule associations by differential expression of gene following small molecule perturbation
Measurement: gene expression by L1000 assay

Increased expression (12):
- 1060P11.3
- ABCG2 (ATP binding cassette subfamily G member 2 (JR blood group))
- CCL20 (C-C motif chemokine ligand 20)
- EMP3 (epithelial membrane protein 3 (MAM blood group))
- ITGA6 (integrin subunit alpha 6)
- LRP4 (LDL receptor related protein 4)
- NT5DC2 (5'-nucleotidase domain containing 2)
- PLAC8 (placenta associated 8)
- PLPP3 (phospholipid phosphatase 3)
- PSD3 (pleckstrin and Sec7 domain containing 3)
- PTP4A3 (protein tyrosine phosphatase 4A3)
- TMSB15A (thymosin beta 15A)

Decreased expression (15):
- HLA-DQB1 (major histocompatibility complex, class II, DQ beta 1)
- CD200 (CD200 molecule)
- MMP9 (matrix metallopeptidase 9)
- LOC100505650
- KRT23 (keratin 23)
- SNAI2 (snail family transcriptional repressor 2)
- DUSP2 (dual specificity phosphatase 2)
- ZNF652 (zinc finger protein 652)
- IGKC (immunoglobulin kappa constant)
- KCNMA1 (potassium calcium-activated channel subfamily M alpha 1)
- CDH1 (cadherin 1)
- NIBAN1 (niban apoptosis regulator 1)
- TFAP2A (transcription factor AP-2 alpha)
- RGS2 (regulator of G protein signaling 2)
- CITED2 (Cbp/p300 interacting transactivator with ED-rich tail 2)
